Gene set: SLC18A3
Species: Homo sapiens
Database: Enrichr library LINCS L1000 CRISPR KO Consensus Sigs
Set type: genes differentially expressed after knockdown, knockout, mutation or overexpression of the named gene
Resource: https://maayanlab.cloud/sigcom-lincs/#/Download

Up-regulated or higher (247):
ACAT2, ADD3, ADI1, AGR2, AK4, AKT3, ALOX5AP, ANO10, ANXA6, AOC1, AREG, ARG1, ARHGAP15, ARHGEF6, ARL3, ASH2L, ATP6V1D, ATRAID, B3GNT2, BAMBI, BCL11A, BIRC3, BPI, CA12, CAMP,
CARMIL1, CAV1, CAV2, CAVIN2, CCNG1, CD200, CD320, CD48, CD59, CDC42, CDH1, CDK1, CEACAM6, CEACAM8, CENPU, CETN2, CKB, CKS2, CLC, CLDN8, CNIH1, CNN3, COL5A2, COMMD8, COPS4,
COX5B, COX7A1, COX7A2L, COX7B, CSGALNACT1, CST7, CTSG, CTSS, CXCL12, CYBRD1, CYFIP1, DAXX, DCXR, DEFA4, DHRS3, DIAPH2, DLGAP5, DLK1, DLST, DNASE1L3, DNMT3B, EAPP, EFEMP1, ELANE, ERAP2,
ERLIN2, F2RL1, FAM162A, FAM171A1, FAR2, FCGBP, FCN1, FGF13, FGFR4, FKBP1B, FXYD3, FZD6, GGH, GJA1, GNAI1, GNG7, GPM6B, GPR183, GSTO1, GTF2H5, GYPC, HBB, HDDC2, HEXB, HIGD1A,
HK1, HLA-DOB, HMGCR, HPF1, HPGD, HSBP1, HSD11B2, HSDL2, HSPB1, ID1, ID3, ID4, IDH2, IFITM1, IFT52, IGFBP2, IGFBP5, IKBKE, IKZF1, IL2RG, IL6ST, ITGAE, ITM2A, JAM3, JCHAIN,
KRCC1, KYAT3, LAGE3, LAMC1, LCN2, LEFTY1, LIPT1, LMO4, LPAR6, LRRC17, LRRN3, LSM3, LSM7, LTF, LXN, LY86, LYVE1, MAD2L1, MARCKS, MDFIC, MDK, METRN, MGP, MGST3, MLF1,
MMP8, MMP9, MPO, MRPL17, MS4A3, MT1E, MT1G, MT1X, MYL6B, NCOA1, NDN, NDUFA3, NDUFA7, NDUFAB1, NDUFB5, NDUFS4, NME4, NR2F2, NRN1, NTS, NUP37, NUSAP1, OLFML3, PADI2, PAN2,
PBX1, PDGFRA, PEG3, PEX3, PLBD1, PLPP1, POLE2, PPP3CB, PRG2, PRKAR2B, PRKD3, PTPRN2, PTTG1, PTX3, QPRT, R3HDM2, RAD23B, RARRES1, RBP1, RGS1, RGS10, RNASE1, RNASE2, RNASE6, RNASET2,
RNF144A, RPA3, RPL26L1, RPL36, RPP40, RPS5, RPS6KA2, S100A7, S100A8, S100A9, S100P, SCNN1A, SEC23A, SELL, SERPINB9, SERPINE2, SFRP1, SLIRP, SNRPG, SPARC, SPINT2, SRC, SRGN, SRPX, STAR,
STOM, STX8, SUCLG1, SYNGR3, TBC1D4, TCN1, TFPI, THBD, TIMM8B, TMEM50B, TNNT1, TSPAN13, TSPAN31, TSPAN7, TXNDC9, UBL5, UCHL1, UFSP2, UGCG, UGP2, VCAN, WASHC3

Down-regulated or lower (241):
A2M, ADGRE2, ADGRG2, ADO, AGAP1, AGRN, AGT, AHNAK2, AIM2, AKAP8, AKAP8L, ALB, AMDHD2, ANXA10, APLP2, APOL2, AQP3, ARHGEF18, ARNT2, ASNS, ASS1, ATF4, BGN, BRD2, BRD4,
BYSL, C4BPB, CALR, CASP2, CASP7, CCDC86, CCL18, CCN3, CD1B, CD1E, CD40, CD44, CD55, CDC34, CDIPT, CEBPB, CFB, CHAC1, CHD4, CHI3L1, CHMP4A, CLCN4, CNPY3, CP, CPS1,
CSK, CST1, CST4, CTSA, CTSZ, CX3CR1, CXADR, CYP26B1, CYP2C8, DDAH1, DDX21, DDX3Y, DGCR8, DHRS2, DHX32, DKK2, DNAJA1, DNAJB2, DUSP10, DYNC1LI2, EGR1, EGR2, EHD3, EIF1AY, EIF3A,
EIF3B, EIF5B, EPB41L3, EPHA2, EXT1, FADS3, FAM13B, FARSA, FCER2, FEN1, FNBP1, FRS2, GADD45A, GC, GLA, GOLPH3, GSTT1, GTPBP2, HMGCS1, HNMT, HOMER2, HSD17B2, HSPA1A, HSPA6, ICE1,
IGF2R, IL11, INPP4B, INPP5A, IPO13, IRAK1, KCTD14, KDM5D, KIF5B, KMT5B, KRAS, KRT14, KRT17, KRT18, KRT7, L1CAM, LAMB3, LAP3, LPCAT1, LY6E, MAOB, MBP, MCAM, MED13, MET,
MGAT4B, MICALL2, MMP1, MTCL1, MXRA5, MYC, NAPA, NCOA3, NECTIN3, NIT1, NKX2-2, NKX3-1, NOP2, NR4A2, NUAK1, NVL, NXF1, OGT, ORC1, OSBPL10, OSBPL3, PAPSS2, PCDH17, PEG10, PERP,
PFKP, PICALM, PLAAT3, PLEKHM1, PLXND1, PON1, PPFIA1, PPP4R3A, PRRC2C, PTP4A3, PTPRE, RABGGTB, RBM41, RECQL, RETREG2, RGS5, RNF128, RPS4Y1, RTN4, RXYLT1, S100A2, SDC4, SDCBP, SDHA, SEC14L1,
SEL1L3, SERPINA5, SERPINI1, SH3BP4, SHC1, SHTN1, SIRPA, SLC16A6, SLC1A3, SLC20A1, SLC25A1, SLC33A1, SLC35D1, SLC38A1, SLC7A11, SLCO3A1, SNAP25, SOS1, SOX9, SPEN, SPHK1, SPINK1, SPRED2, SPRY4, SQSTM1,
ST18, STIP1, SV2B, SWAP70, TACSTD2, TENT4A, TES, TFAP2A, TFPI2, TGFA, TIMM22, TIMP1, TJAP1, TLK2, TLN1, TLR4, TM4SF4, TMEM176B, TMEM259, TMPRSS3, TNFRSF10B, TRIB3, TRIO, TSPAN8, TXLNA,
TYMP, UBE2Q1, UBR4, VTCN1, WDR11, WDR7, WNK1, XPO7, YBX3, YRDC, ZBTB35, ZCCHC2, ZDHHC6, ZIC1, ZNF804A, ZNF83
